Cell-essential genes in EFO-27
Homo sapiens, BioGRID ORCS

Genes with a Scaled Bayesian Factor (BF) greater than 0 were identified as fitness genes (hits) for this cell line in this CRISPR screen. The modified BAGEL analysis computed gene-level BFs by the sgRNAs by averaging them instead of summing them. A 5% FDR threshold was used.

Cells: EFO-27 (Ovary Adenocarcinoma Cell Line)
Setup: Timecourse, 14 Days
Phenotype: cell proliferation
Library: Human CRISPR Library v.1.1 (CRISPRn, knockout, Cas9)
Format: Pool, negative selection
Genes scored: 17995
Analysis: BAGEL
Hit criterion: Score.1 (Bayes Factor) > 0.0
Study: Behan FM (2019), PMID 30971826

Hits (1436):
DHFR, H3C13, POTEM, RPL36, ALG1L1P, RPL24, RAC1, ABCB7, EEF2, CSE1L, SRSF2, RTF2, EIF1AX, PSMC4, PGD, TICRR, DBR1, RPS16, YARS1, PKMYT1, GSPT1, SEH1L, WEE1, KIF23, MED6,
CDC16, DAD1, ATP6V1A, TCP1, SEC61A1, PRPF31, MCM7, YRDC, XAB2, WDR1, UBL5, UBA52, POLR1F, TOP2A, THOC2, TBC1D3F, SS18L2, SRSF3, SRP54, SNRPG, SNRPF, SNRPE, SNRPD3, SNRPD1, SNRPA1,
SNRNP200, SMU1, SF3B5, SF3B3, SF3B6, SF3A3, SF1, SARS1, RUVBL2, RRM1, RPS8, RPS4X, RPS3, RPS28, RPS23, RPS21, RPS20, RPS19, RPS18, RPS15A, RPS15, RPS14, RPS12, RPS11, RPL7,
RPL6, RPL5, RPL37A, RPL34, RPL32, RPL31, RPL30, RPL3, RPL27A, RPL23, RPL18A, RPL15, RPL11, RPA3, RGPD6, RBM39, RBM14, RAN, PUF60, PSMB4, PSMA6, PSMA2, PRPF38A, PRELID1, POLR2B,
POLR2A, POLD1, PLK1, PHF5A, PHB2, PHB1, NPIPA5, SNU13, MAD2L1, LSM3, LSM2, LCE1E, KIF11, IMP3, HSPA9, HSPA8, HMGCS1, H2BC15, H2BC7, GRB2, GINS1, FAM86B1, ERH, EIF4A3, EIF3B,
EFTUD2, DTL, DHDDS, COPB2, CKAP5, CFL1, CDK1, CDC7, CDC27, CCT3, BCL2L2-PABPN1, AURKB, AQR, ABCE1, CCNK, CCND1, RPS7, PSMB6, MFAP1, PSMA3, SF3B2, RPS5, RPA1, PRAMEF6, RHOQ,
WDR43, ECD, USP39, SBDS, RHEB, GTPBP4, RPL13, PSMC3, ESPL1, VCP, GTF2B, PSMD6, ATP6V0C, CCT6A, HEATR1, DDX54, CPSF3, RPL8, QARS1, PCNA, DDX56, WDR33, NOP58, EFL1, SPC25,
POLR2C, HINFP, PPAN, RCC1, ANAPC1, RPL19, ISG20L2, MAK16, DYNC1I2, EIF2B2, MYC, RPL12, POLR3B, SPOUT1, DARS1, BIRC5, RPL23A, LSM5, MDN1, NUTF2, CENPC, KAT8, TRMT112, BUB3, CAPZB,
MED14, SEC13, COPB1, INCENP, PSMD2, HNRNPK, CCT8, CDC45, RPL26, XRCC6, DMAP1, RPSA, RBMX, SUPV3L1, SUPT6H, PRPF19, DTYMK, ARIH1, CENPK, EIF3D, LYRM4, SART3, PSMA7, SACM1L, PRPF8,
SCD, PRIM1, PTPN11, EIF3A, TYMS, PSMA1, CDC23, SNW1, MARS1, SUPT16H, KIN, SRSF7, YJU2, ANAPC10, NIP7, MAT2A, PSMB3, RACGAP1, IARS1, SRSF1, PRELID3B, POLR2F, IGBP1, CIAO3, LSM7,
CRNKL1, PAFAH1B1, CWC22, ORC6, FARSB, UBE2I, ERCC3, EIF2B5, HNRNPL, PPWD1, SEC61G, RACK1, LTO1, VPS28, RPLP1, CDK9, LUC7L3, EGFR, SUPT5H, CDC20, CRKL, VARS1, GOLGA6A, RPA2, INTS6,
POLR3A, RPL36A, EIF3F, CLP1, SRP19, GMPS, DHX37, MCM2, NOP16, KRTAP5-10, H2AC14, FDX2, RPS27A, DNM2, HDAC1, NSL1, EIF1, ATP6V0D1, MPHOSPH10, PRMT1, MED11, GINS2, DDB1, WDR75, RBM25,
SRBD1, PES1, NUS1, POP5, MCM4, AP2M1, SOD2, NSF, SYMPK, RPL13A, RPF2, HAUS6, EIF4A1, ADSL, CARS1, RPL10A, ISCU, UTP20, VPS25, ISY1, INTS11, RBX1, TUBGCP4, RPL22, RPL21,
RPS24, ACTR10, GTF2E2, EEF1A1, RPL17, NUBP1, YBX1, MIS12, CDT1, U2AF1, CNOT3, CENPM, POLR2H, CTDP1, POLR2G, PSMB2, WDR82, AARS1, RCL1, NIFK, DHX15, DIMT1, GGTLC2, NCBP2, HAUS1,
PSMD3, NOP56, PFDN6, MED4, ACTR2, ACTL6A, NAA50, EIF2B4, ALDOA, UTP4, NAPA, RANGAP1, POLE, RASA4, PSMD11, SPC24, BRIX1, TSR2, IFITM3, NARS1, RPLP0, ATP6V1C1, TUBGCP5, RPLP2, CHEK1,
RRN3, DKC1, FBXO5, POLR2L, ATP6V1B2, SSRP1, GMPPB, LSM4, RFC5, AAMP, SDE2, EIF2B3, POLR2E, RPP38, COPZ1, MCM6, ARL2, PNO1, CHMP2A, DUT, TOPBP1, U2AF2, CTCF, NPAT, RSL24D1,
METTL16, SMC4, RIOK1, EPRS1, BUD23, NEDD1, TPX2, NRDE2, MTREX, GINS4, PSMD4, ATP6V1H, GNL3, PPIL2, ACTB, ATP6V1E1, PSMB1, EIF3I, DDX18, TAF6, ANAPC5, H2BC3, GPN2, CDK2, CHAF1B,
TOMM22, PPP1R10, DDX10, CCT7, DDX47, LARS1, GTF2E1, RUVBL1, RPL7A, PSMA5, RBM17, RRM2, EXOSC3, SNRPD2, CEBPZ, HSPE1, COPA, CPSF2, DHX8, DYNC1H1, POLR2D, AP2S1, BUD31, NAT10, TUT1,
TXNL4A, SF3A1, RPS9, RPL14, PSMC6, PRPF3, WARS1, NUDT21, RPL35A, CDC123, POLA2, TNPO3, PMF1-BGLAP, RNF113A, SNRNP27, POLR2K, PLGLB2, RBBP6, PRC1, UTP15, RAD51, TIMELESS, CDC5L, HAUS3, PPIA,
NUP88, RSL1D1, KPNB1, LCE1F, WDR12, MTBP, RPL38, BRF2, EXOSC6, TFIP11, PYROXD1, SF3A2, CDK11A, INTS9, RAE1, RPL18, NUP155, TONSL, PSMD14, PDCD11, ICE1, RBM22, EIF2S3, FARSA, ACO2,
TBCB, TRPM7, GRPEL1, NOL6, SRRT, PWP2, RFC4, NUP205, SDHC, ZNG1A, PPP1CB, SPDL1, PLRG1, TARS1, MED31, NSA2, POLR1B, U2SURP, CSTF3, IPO11, LAMTOR3, UTP6, COPS2, METAP1, ATR,
RRS1, MEPCE, UPF2, DDOST, TRAPPC8, CHMP6, PSMD1, MED20, ETF1, COPS5, SSU72, CENPE, HCFC1, WDR70, NKAP, POLR2I, ZWINT, USP17L5, TANGO6, ADSS2, PSMB5, PAM16, POLE2, SNRPB, NUCLEOLIN,
MTOR, CLTC, RPS13, UBE3D, EIF4E, TFRC, CDK4, RPL4, H2BC9, MCM5, NFS1, DYNLRB1, UFD1, SAP30BP, ZBTB11, SSX4, KARS1, KRTAP4-11, NUP85, CIAO2B, CLNS1A, RPL28, THOC3, TTC27, ATP6V1D,
NUF2, TUBGCP3, NRF1, LSG1, RBBP5, NAA15, ALYREF, TARDBP, UBAP1, CDC37, SRSF11, SNRNP70, RARS1, CENPW, NAA38, HNRNPH1, BYSL, TOP3A, CENPN, TTK, CHAF1A, VCY, CSNK1A1, LAS1L, POP4,
COPS6, SLC35B1, NUDT4, XRCC5, PAK1IP1, PSMB7, FCF1, ORC1, NUP160, USPL1, RPL7L1, USP5, CFAP298, CCNA2, RPL27, TOMM40, NUP133, NCAPG, RABGGTB, KRT86, GTF3C1, ATP6V1G1, RRAGA, H2AC16, SMC1A,
RPS25, HNRNPC, YPEL5, RPS6, POLR1C, RPS29, SFPQ, RPAP1, RPL37, SHC1, PRPF38B, PMPCA, PGAM4, TRIM49D1, PPP1R7, SPCS3, CCT2, CDC73, POLR3E, ARID2, MRPL34, WDR36, POLD3, CHERP, NVL,
H2BC4, YAE1, FIP1L1, EIF5A, WDR46, H2BC13, SNAPC4, USP10, VIRMA, GBF1, GUK1, LTV1, PRPF40A, DNAJA1, PPP1R12A, MAGOH, NOL10, TUBA1C, COPS8, ANAPC4, GTF2A2, RRP9, PREB, RIOK2, PDCD7,
RPL35, DBF4, TERF1, CIAPIN1, PRPF6, TSLIG1, RPTOR, LCE1A, CDC42, RPAIN, POLD2, CHMP4B, RAD21, NOC2L, URI1, KRTAP5-11, DHFR2, NOP14, BRF1, HAUS5, SDAD1, UBTF, RBM19, PSMA4, ALG11,
EIF2S1, SF3B4, MAX, POLR3F, 729574, EXOSC9, GARS1, RRP7A, DHX16, EIF3E, MVK, RAMAC, RMP64, KRTAP4-2, TSG101, ANKLE2, FBL, GPN1, SLU7, AP1S2, VCX2, TIMM10, FAM32A, ALG2, NOTCH2NLA,
TUBGCP6, H2AC15, KCMF1, NUP62, NPEPPS, EIF5, H2AC17, CCT5, FPGS, UTP18, H3-4, KRTAP9-4, XRN2, TRAPPC3, PHAX, INTS2, BOP1, MCRS1, MED21, PCBP2, UQCRFS1, RNF4, MASTL, LAMTOR2, PCF11,
PABPN1, SKA1, TUBG1, HMGCR, PISD, PPP1R2, OSGEP, UBA1, YKT6, MED22, PFDN2, RNPC3, GPS1, UQCRQ, EIF2S2, HAUS7, AKIRIN2, AURKA, DHX9, PPP1R8, KANSL2, CACTIN, ACTG1, TP53RK, RRP15,
SAMM50, TRNT1, IREB2, ISY1-RAB43, EIF5B, DDX41, RABL2A, PRPF4, DDX51, PWP1, ESS2, WTAP, MRPS21, DNAJC8, CNTNAP3B, TBL1XR1, SPCS2, TUBA1B, NHP2, GFPT1, USP37, RNGTT, UTP14A, NCBP1, TSR1,
PMF1, EEF1B2, TIMM13, LDHA, MED30, ELL, POLR3K, NUP214, SLC25A3, TRRAP, ABCF1, RBM8A, ERVW-1, CPSF6, UTP11, EIF3CL, DDX3X, RPS2, NDC80, TUBGCP2, DONSON, NAPG, EXOSC7, SRP68, RBMX2,
AMD1, RPN2, TOP1, ZCCHC9, RBBP4, PSMD13, MBTPS1, TAF10, HDAC3, WDR24, SLC25A38, TIMM9, SUDS3, DNAJC17, ANAPC2, EXOSC2, NOC4L, H3C14, YWHAE, LSM6, THOC5, IPO7, CCNH, EIF6, POLR1A,
DENR, TMA16, FLCN, ERCC2, HYPK, CDK7, FOSL1, EBNA1BP2, SKA2, ELOC, MCM3AP, RTRAF, RNMT, PRP4K, WBP1, TRAPPC11, DNAJA3, PPARG, RGPD2, SNAP23, POP7, OGDH, EXOSC4, DDX5, GPKOW,
ABT1, UTP25, CRCP, UPK3BL1, VMP1, EIF4G1, PRR13, DPH3, BRD4, SNAPC3, SNRNP25, BCAS2, NOL7, ZNF830, TUBB, UBB, SGO1, UBE2D3, MED28, ZNF335, MRPS10, LGALS9C, INTS4, SLC39A7, BCCIP,
CLSPN, DDX39B, FAM25A, NDUFB9, PRAMEF22, RPP14, ATP5F1A, AK6, UBA2, RFC3, CTR9, FSAF1, ELP3, MCM10, ARCN1, DDX24, RBMXL1, ZNF207, RPF1, H2BC11, EXOC1, MLST8, LSM11, NACA, DUXA,
VPS29, TAF12, RMP24, MIX23, ELP4, DHX38, SDHB, NUTM2F, POM121C, IK, USP8, WDR3, MCM3, TPR, RPAP3, DSN1, UXT, LIMS4, LIMS3, GNL2, MED17, COPS4, ATP1A1, TOMM20, ELP1,
H2BC6, PRPF18, MTPAP, POLA1, ELAC2, SIN3A, DAP3, SLC2A1, SNRNP35, UVRAG, DCTN4, RALBP1, CTU1, PIK3R4, ELOB, DNTTIP2, MCTS1, PSMD7, HJURP, AFG3L2, KRR1, MYBBP1A, RRP1, ZNF705D, UBE2C,
CDCA8, NEDD8, RFC2, EXOC3, GGTLC1, NCAPH, ATG9A, EXOSC5, RPP30, SCGB1C1, GTF3C2, STX18, POTEJ, SLBP, SRPRA, ATP6V1F, OTOP1, BANP, SCFD1, PDSS1, DDX52, MRPS14, BANF1, NOL12, FIS1,
CHMP7, PCID2, H2AJ, WDR5, SETD1A, MMS19, DEXI, CRIPTO, ZPR1, CCDC174, KRTAP4-8, EIF5AL1, NDUFB3, SKP1, ATP5MG, PSMC1, RFK, NUP54, BTF3, GTF2H1, INTS3, ZNF407, SMARCE1, PSMD12, TMEM183A,
NOP10, LONP1, WDR48, NOLC1, AATF, PA2G4, NMD3, ZNG1C, ZNF492, CMPK1, UPF1, NAA10, VPS18, CA5A, H2AC6, ZNF658, WBP11, VHL, HARS1, ATL2, RPS10, BCL2L1, CNOT7, ING3, CINP,
TAF1B, PGGT1B, SMS, SMC2, EWSR1, DDX20, THOC7, NLE1, PFAS, H2BC26, NELFE, PKM, INTS7, SYF2, PNN, DDX46, RAB1A, INTS8, DHX33, ARPP19, BMS1, AHCYL1, STARD7, XPO1, DDA1,
GAK, TPI1, DDX27, MIS18BP1, ZNF574, NUP35, RAD17, RTF1, SSX2, KRTAP9-6, SBNO1, HUS1, WDR7, RBM10, LAGE3, POMP, NUFIP1, FKBP1A, SPRTN, MIOS, NOP9, NOPCHAP1, UBE2V1, PPAT, MED7,
NUP107, KAT5, PNPT1, CENPA, NPLOC4, H2AB1, PMPCB, KRTAP4-7, HK2, DSCR4, GEMIN7, ZNF285, HTATSF1, INTS1, CIAO1, COPE, CYCS, HAUS8, HMGA1, NUP93, TM2D2, TINF2, IGLON5, TCOF1, TTC1,
KRTAP5-1, KANSL3, OIP5, RINT1, NRBP1, PSMC2, COX7B, SRP14, TBCD, CELSR2, CCT4, RSPH10B2, CIAO2A, KRTAP5-8, TAF1A, URB1, RPAP2, SRCAP, SUGP1, UQCC3, RPP40, POLR3C, RNPS1, SMARCB1, ZNRD2,
SRP9, UFC1, SENP6, TAF5, LETM1, RPE, ADAR, KLF16, SOD1, ANAPC11, ITPK1, CEP192, PIK3C3, CHCHD3, SIGLEC11, NAA25, FKBP9, SLC25A5, IARS2, PTMS, EGR2, KLRC2, ACTR6, NOB1, SNAPC1,
SAP18, LIN9, HSP90B1, AFG2B, MED27, ELMO2, GINS3, CDC6, KNL1, GABPA, NOM1, MRPL58, MMS22L, RBBP8, NDUFB1, KIF4A, TIPIN, NIPBL, RAB1B, TAX1BP1, HNRNPA2B1, NOL9, SLC9B1, OPA1, HSPA5,
MED18, RSPH9, SSB, SNAPIN, UBR4, RNF20, ZFX, VOPP1, TTC19, YIPF3, SDHD, HYOU1, YARS2, PDRG1, CENPL, ATP5MGL, SMG5, RBM42, NAA20, SVBP, PCBP1, NDUFA13, ZFP36L1, LGALS9, ARF4,
DDX23, CENPI, CUL3, CKS2, TADA2B, GTF3C4, CTPS1, HIGD2A, KIF18A, DYNLL1, KRTAP12-4, NFYC, DRD5, ZBTB35, ARL11, SERBP1, GNL3L, ATP2A2, LGI1, H2BC8, GPI, SMARCD1, MRPL10, AFG2A, BACC1,
SNRPC, AP3M2, PPP1CA, PPIL4, FAM91A1, MYL12A, SLC35D2, PZP, EIF3M, CCNB1, AQP7, CDC26, THOC1, IDH3A, UBE2L3, UBE2NL, FAU, NBPF4, TUBG2, H2AC12, ALG10B, IDI1, TTI2, HUWE1, MRPL45,
FAR2, SKA3, RAB14, MAGEA2, GEMIN5, ABHD17A, GTF2A1, DNAJC9, STN1, ORC5, DNAJB6, MED10, BUB1B, NDOR1, SDHAF2, MLX, TRA2B, ZNF593, IL3, DDX55, VPS50, SCARF1, ATP5PD, GRWD1, HGS,
VPS35, NUBP2, GTF2H2C, NPM1, UQCR11, EIF3L, SHOC2, LMO7DN, DIP2B, COQ4, NUP98, SMG6, NAMPT, SNF8, MT1E, SSX5, BUB1, RFC1, FNTA, TTI1, HMGB3, PNISR, LIMS1, ZNF706, KCTD9,
UBE2N, RPL26L1, SPANXC, SRFBP1, STT3A, MAU2, TVP23C-CDRT4, FAHD2B, RB1CC1, PSMG4, CD8B, TAF7, TMEM165, PELO, TAF2, MED12, ARGLU1, EXOSC8, CDC25A, MAD2L1BP, SPDYE1, EPCAM, ROPN1B, NGDN, POTEI,
MRPL36, PIP5K1A, YJU2B, ATXN10, UQCRH, ELP2, CXCL2, CCNYL1, TM2D1, CCNC, ARL10, PRAC1, WDR59, PNMA6A, PFDN5, ZNF212, DCTN2, TARS2, EEF2KMT, GOSR2, SLC39A10, DR1, CCAR1, SRSF10, MZT1,
TEKT4, EIF1AY, FAM86C1P, COX6B1, WDR26, FABP5, CPSF1, BMPR1A, PTPN20, F8A3, DCTN6, SFTA2, STIP1, RAP1B, NUP58, AHCTF1, RABGGTA, HCN2, SLC3A2, UQCRC2, C2CD4D, COXFA4, TCEAL3, DDX17, TRMT5,
ESF1, KIF20A, APRT, KRTAP21-1, FAM120A2P, BAK1, ENY2, PSMG3, ECT2, PAF1, GTF2IRD2B, DGCR6, PRAMEF1, INTS10, BNIP3, MRGBP, HYDIN, H2AC25, NCKAP5L, WDHD1, PLK4, RIC1, CD3D, MYO1G, C19orf53,
NDUFB7, EIF2B1, GKN2, PPP1R14B, KCNJ9, HNRNPA1L2, DPF2, IMP4, YTHDC1, KIAA1143, XAGE3
